Organism: Homo sapiens
Source: Enrichr library LINCS L1000 Chem Pert
Set type: genes differentially expressed after treatment with a drug or compound
Resource: https://clue.io/

Up-regulated or higher (62):
PRDX2, ABCC3, PXDN, ACKR3, TES, SIPA1L1, SYNM, PRAME, BPHL, FAM114A1, PRPF40A, COL6A1, MAGEA4, HTRA1, SERPINB9, CXCL2, NEBL, COL9A2, RUBCNL, CRNN, SERPINE2, SULF1, NACC2, ZBTB20, GNAS,
PRKACB, RCBTB1, EEF1A2, A2M, ITPRID2, ISG15, LTBP1, TSPAN13, CYBA, GSTT1, MAPT, GPC4, IFITM3, HLA-DQA1, MOCOS, IL7R, RGCC, NQO2, MAOA, FOSB, TUBB2A, DHDDS, SEL1L3, TLCD3A, IFITM2,
CEACAM5, IFITM1, EGFL6, WFDC1, FBLN5, WASHC4, LEF1, RCBTB2, TIMP3, IFI6, MEIS1, PTPRC

Down-regulated or lower (29):
- SRGN (serglycin)
- NET1 (neuroepithelial cell transforming 1)
- HERPUD1 (homocysteine inducible ER protein with ubiquitin like domain 1)
- CCNF (cyclin F)
- EIF5 (eukaryotic translation initiation factor 5)
- DDIT4 (DNA damage inducible transcript 4)
- MYC (MYC proto-oncogene, bHLH transcription factor)
- TSC22D3 (TSC22 domain family member 3)
- NFIL3 (nuclear factor, interleukin 3 regulated)
- CXCL14 (C-X-C motif chemokine ligand 14)
- NTRK2 (neurotrophic receptor tyrosine kinase 2)
- TGIF1 (TGFB induced factor homeobox 1)
- CA12 (carbonic anhydrase 12)
- MARCKS (myristoylated alanine rich protein kinase C substrate)
- ZNF22 (zinc finger protein 22)
- BAMBI (BMP and activin membrane bound inhibitor)
- NUP62 (nucleoporin 62)
- XBP1 (X-box binding protein 1)
- DNAJB1 (DnaJ heat shock protein family (Hsp40) member B1)
- HES1 (hes family bHLH transcription factor 1)
- CDCA4 (cell division cycle associated 4)
- KRT14 (keratin 14)
- AURKA (aurora kinase A)
- DKK1 (dickkopf Wnt signaling pathway inhibitor 1)
- TSKU (tsukushi, small leucine rich proteoglycan)
- ADM (adrenomedullin)
- LSM5 (LSM5 homolog, U6 small nuclear RNA and mRNA degradation associated)
- AFF1 (ALF transcription elongation factor 1)
- EIF1AX (eukaryotic translation initiation factor 1A X-linked)

Set: LJP006 SKBR3 3H-PHA-793887-3.33
